Organism: Mus musculus
Source: Enrichr library RNAseq Automatic GEO Signatures Mouse
Set type: genes differentially expressed between conditions of a GEO RNA-seq study

Up-regulated or higher (250):
2310022A10Rik, Acer2, Adam19, Adamts13, AI661453, Aimp2, Ajuba, Alas1, Apcdd1, Apln, Arhgdia, Arpc4, Arxes2, Aspscr1, Atf7ip, Atn1, Atp5f1d, Atp6ap1, Atxn2l, B3gnt7, Bag3, BC030867, Bcat1, Bcl3, Bhlhe40,
Brd4, C5ar1, C77370, Caprin1, Ccnk, Cdc42se1, Cdh1, Cdh13, Cdt1, Champ1, Coro1c, Cpne2, Cpped1, Cyp26a1, Dmtn, Dusp16, Dusp5, Eif5a, Ell, Epop, Eps8, Esrp1, Ess2, Etv5, Etv6,
F8a, Fam174b, Fasn, Fblim1, Fbxl14, Fermt1, Fetub, Fhl1, Fmo1, Foxd3, Foxh1, Fscn1, G6pdx, Gapdh, Gapdh-ps16, Gas2l1, Gata2, Gdf3, Glis3, Gm12397, Gm12715, Gm14150, Gm14921, Gm15820, Gm20708,
Gm38393, Gm4609, Gm5940, Gm7008, Gm7206, Gm7293, Gm8194, Gm8603, Gm8984, Gm9385, Gm9800, Gm9843, GM9864, Gm9923, Gpnmb, Gpx1, Gse1, Gtf2i, H2ax, Hipk2, Hk2, Hmga1, Hmga1b, Id1, Ina,
Irak3, Itpkb, Junb, Kctd17, Kdm5b, Klf16, Lamtor1, Larp1, Lef1, Lmf2, Lrrn4, Maco1, Map1s, Marcks, Mest, Midn, Mif, Mgat1, Mpdu1, Msantd3, Myadm, Mybbp1a, N4bp3, Nacc1, Naf1,
Nav2, Nckap1l, Ncor2, Neurog1, Ngfr, Noct, Nog, Myc, Nop2, Notum, Nr0b1, Nr1d1, Sf1, Nr5a2, Nup214, Patz1, Pcbp1, Pcgf2, Pdgfb, Pdgfc, Peg10, Peg3, Per1, Pfn1, Pgrmc1,
Pkm, Plp2, Pml, Pom121, Ppp1r9b, Pprc1, Prag1, Prdm1, Prg4, Proser1, Prrc2b, Qser1, Rab1b, Rad23b, Raph1, Rasd2, Raver1, Rbm3, Rbpms2, Zfp36, Rnf44, RP24-323I19.1, Rpl13, Rpl23a-ps4, Rpl27-ps3,
Rpl28, Rpl41, Rpp25, Rps4l, Rtkn, S100a11, Scaf1, Scmh1, Serpinb9b, Setd1b, Sf3a1, Sf3a2, Sf3b4, Sgip1, Sigmar1, Sik3, Sinhcaf, Dda1, Slc2a1, Slc35e1, Slc43a2, Slc61a1, Slc7a3, Slitrk6, Smn1,
Snrpn, Sorbs2, Sprr2a2, Srm, Stat3, Stc2, Sulf2, Surf4, Taf5l, Tceal8, Tcf7l1, Tex264, Tfe3, Tlnrd1, Tmem109, Tmsb4x, Trex1, Trh, Trp53, Tsku, Ttyh3, Tuba1a, Tuba1b, Tuba1c, Tuba4a,
Tubb3, Tubb5, Ubald1, Ubap2, Ubap2l, Ube2c, Ubqln2, Usp5, Utf1, Vasp, Vat1, Vps18, Wbp11, Wnt7b, Wsb2, Ybx3, Zbed3, Zc3h12a, Zc3h7b, Zfp384, Zfp428, Zfp553, Zfp574, Zfp708, Znhit1

Down-regulated or lower (250):
4930562C15Rik, 6820431F20Rik, 8030474K03Rik, AC149090.1, Adam1a, AK010878, Ankrd12, Arglu1, Arid4a, Arid4b, Arrdc2, Asgr1, Atrip, BC005561, Brd8dc, Bst2, Btg1, C730034F03Rik, Calb1, Ccdc62, Cchcr1, Ccp110, Cdc14b, Cdc50c, Cdk19,
Cep152, Cep83, Chpt1, Churc1, Clcn2, Cldn18, Cnpy1, Cntrl, Col13a1, Col5a3, Comt, Cspp1, Cxcr2, D130007C19Rik, Dcp2, Ddias, Dennd6b, Dgke, Dmbx1, Dpep2, Drc11l, Edrf1, Egr1, Eif1ad6, Eif1ad8,
Eif2ak2, Eif2s3y, Eif4a2, Elp6, Eml5, Eqtn, Esco2, Fbxo33, Fnbp1l, Gabbr1, Garin5b, Gca, Gigyf1, Gm10163, Gm10232, Gm10401, GM10718, GM10719, GM10800, Gm12693, Gm12879, Gm12918, Gm13135, Gm13487, Gm13772,
Gm14391, Gm14760, GM14790, Gm15950, GM17555, Gm1818, GM20678, Gm20768, Gm21092, GM21750, Gm21778, Gm28042, Gm28043, Gm29666, Gm37515, Gm37988, Gm42669, Gm42718, Gm42785, Gm43064, Gm4332, Gm43960, Gm44578, Gm45062, Gm5616,
Gm5814, Gm6483, Gm6550, Gm7882, Gm9343, Gm9443, Gpbp1, Grk1, Grk3, Gzmm, H2-T13, H2-T7, Hmgcr, Hnrnpa2b1, Hnrnph3, Hsp90b1, Hypk, Icosl, Idi1-ps1, Ifi27, Ift20, Insig1, Ints6, Ivns1abp, Kpna2-ps,
Lars2, Lbhd2, Leng8, Lhfpl4, Lrrc17, Lrrc39, Lrtm3, Ltap1, Mageb10-ps, Mageb4, Mapkbp1, Mdm4, Mdm4-ps, Mettl3, Mfsd2b, Mknk2, Mov10l1, Mpp4, Mrgprc2-ps, Mroh2a, Mrps26, Msantd5f1, Mss51, Mthfr, Mtrnr2l7,
Mybl1, Mylip, Naa10, Nabp1, Nlrp12, Nlrp4f, Oas1b, Oas2, Oasl2, Ovgp1, Pbld2, Phtf2, Phyhd1, Pikfyve, Pla2g4b, Pla2g4c, Plac9, Polg2, Polq, Ppp1r9a, Pram1, Pramel12, Pramel31, Prodh2, Prpf39,
Psg22, Psme2, Rab24, Rbm26, Rbm39, Rc3h2, Rep15, Rev3l, Rgs11, Rhox10, Sag, Rpl28-ps2, Rpl5-ps2, Rpl7a-ps11, Rpl9-ps7, Rps15a, Rps24-ps3, Rsrp1, Samd15, Sbno1, Sdc4, Senp7, Slamf1, Slc16a8, Slc35e2,
Smg1, Snf8, Snhg11, Srsf11, Stard9, Stat1, Stat2, Stk36, Sycp3, Synb, Taf1d, Tapbpl, Tardbp, Tent5c, Tex15, Tigd3, Tm6sf2, Tmem18, Tmprss12, Tmt1a3, Tnrc6a, Topbp1, Tra2a, Trak2, Trim12a,
Trim39, Triml2, Trmt13, Trp53inp1, Trpm2, Ttc14, Ttc29, Txnip, Ubc, Unc13d, Upf2, Usp48, Vamp3, Vma21-ps, Zan, Zbed6, Zc3h7a, Zfc3h1, Zfp101, Zfp367, Zfp518a, Zfp976, Zgrf1, Zranb2, Zscan4e

Gene list: N-A-Acetyltransferase 10 Genomic Imprinting GSE89055 1
Study: GSE89055
